Organism: Homo sapiens
Source: Harmonizome dataset Tahoe Therapeutics Tahoe 100M Perturbation Atlas
Set type: drug perturbation
Association: gene-drug perturbation associations by differential expression of gene following drug perturbation
Measurement: gene expression by RNA-seq

Increased expression (100):
- ITGA6 (integrin subunit alpha 6)
- HSPA5 (heat shock protein family A (Hsp70) member 5)
- TXNIP (thioredoxin interacting protein)
- KRT18 (keratin 18)
- AHNAK (AHNAK nucleoprotein)
- HSP90B1 (heat shock protein 90 beta family member 1)
- KRT8 (keratin 8)
- GAPDH (glyceraldehyde-3-phosphate dehydrogenase)
- DSPP (dentin sialophosphoprotein)
- LDHA (lactate dehydrogenase A)
- FLNB (filamin B)
- HSP90AA1 (heat shock protein 90 alpha family class A member 1)
- SPTBN1 (spectrin beta, non-erythrocytic 1)
- EZR (ezrin)
- ANXA2 (annexin A2)
- PABPC1 (poly(A) binding protein cytoplasmic 1)
- CEMIP (cell migration inducing hyaluronidase 1)
- FAM13A (family with sequence similarity 13 member A)
- FAT1 (FAT atypical cadherin 1)
- ARHGAP26 (Rho GTPase activating protein 26)
- ENO1 (enolase 1)
- MYH9 (myosin heavy chain 9)
- NDRG1 (N-myc downstream regulated 1)
- LMO7 (LIM domain 7)
- YWHAZ (tyrosine 3-monooxygenase/tryptophan 5-monooxygenase activation protein zeta)
- HSP90AB1 (heat shock protein 90 alpha family class B member 1)
- HSPD1 (heat shock protein family D (Hsp60) member 1)
- DENND4C (DENN domain containing 4C)
- CEACAM5 (CEA cell adhesion molecule 5)
- CPT1A (carnitine palmitoyltransferase 1A)
- PGK1 (phosphoglycerate kinase 1)
- PLIN2 (perilipin 2)
- RALGPS2 (Ral GEF with PH domain and SH3 binding motif 2)
- ANXA1 (annexin A1)
- ASPH (aspartate beta-hydroxylase)
- ACTG1 (actin gamma 1)
- FNBP1L (formin binding protein 1 like)
- HSPA8 (heat shock protein family A (Hsp70) member 8)
- NPM1 (nucleophosmin 1)
- PTPRR (protein tyrosine phosphatase receptor type R)
- ITGB1 (integrin subunit beta 1)
- MED13 (mediator complex subunit 13)
- FOS (Fos proto-oncogene, AP-1 transcription factor subunit)
- CCNY (cyclin Y)
- CDC42BPA (CDC42 binding protein kinase alpha)
- PPP2R2A (protein phosphatase 2 regulatory subunit Balpha)
- CENPF (centromere protein F)
- GPRC5A (G protein-coupled receptor class C group 5 member A)
- DSG2 (desmoglein 2)
- TNFRSF21 (TNF receptor superfamily member 21)
- ANKRD11 (ankyrin repeat domain 11)
- HNRNPA2B1 (heterogeneous nuclear ribonucleoprotein A2/B1)
- ERRFI1 (ERBB receptor feedback inhibitor 1)
- ROCK2 (Rho associated coiled-coil containing protein kinase 2)
- EIF4G2 (eukaryotic translation initiation factor 4 gamma 2)
- MYO5B (myosin VB)
- ACTN4 (actinin alpha 4)
- GAREM1 (GRB2 associated regulator of MAPK1 subtype 1)
- EEF2 (eukaryotic translation elongation factor 2)
- P4HA1 (prolyl 4-hydroxylase subunit alpha 1)
- ARHGAP12 (Rho GTPase activating protein 12)
- ARHGAP21 (Rho GTPase activating protein 21)
- UBA6 (ubiquitin like modifier activating enzyme 6)
- TBL1XR1 (TBL1X/Y related 1)
- ACSL5 (acyl-CoA synthetase long chain family member 5)
- EMP1 (epithelial membrane protein 1)
- TPM3 (tropomyosin 3)
- WDR45B (WD repeat domain 45B)
- APP (amyloid beta precursor protein)
- POTEF (POTE ankyrin domain family member F)
- RAB1A (RAB1A, member RAS oncogene family)
- ALCAM (activated leukocyte cell adhesion molecule)
- TSC22D1 (TSC22 domain family member 1)
- ERO1A (endoplasmic reticulum oxidoreductase 1 alpha)
- WAC (WW domain containing adaptor with coiled-coil)
- TNFRSF10B (TNF receptor superfamily member 10b)
- PRELID2 (PRELI domain containing 2)
- OXSR1 (oxidative stress responsive kinase 1)
- ABCC3 (ATP binding cassette subfamily C member 3)
- HNRNPA1 (heterogeneous nuclear ribonucleoprotein A1)
- PRKDC (protein kinase, DNA-activated, catalytic subunit)
- HNRNPU (heterogeneous nuclear ribonucleoprotein U)
- MDM2 (MDM2 proto-oncogene)
- DIAPH2 (diaphanous related formin 2)
- TPM4 (tropomyosin 4)
- EPCAM (epithelial cell adhesion molecule)
- IFRD1 (interferon related developmental regulator 1)
- AUTS2 (activator of transcription and developmental regulator AUTS2)
- ITPRID2 (ITPR interacting domain containing 2)
- HECTD1 (HECT domain E3 ubiquitin protein ligase 1)
- TPD52 (tumor protein D52)
- RREB1 (ras responsive element binding protein 1)
- MCL1 (MCL1 apoptosis regulator, BCL2 family member)
- CEMIP2 (cell migration inducing hyaluronidase 2)
- KRT19 (keratin 19)
- FUT8 (fucosyltransferase 8)
- TFRC (transferrin receptor)
- FTH1 (ferritin heavy chain 1)
- CAB39 (calcium binding protein 39)
- SERINC5 (serine incorporator 5)

Decreased expression (100):
TMSB10, RPS19, RPS12, RPLP1, RPS6, GOLGA4, RPL37A, RPS3, RPL36, RPL12, RPL9, S100P, RPL26, FTL, RPL35A, RPL23, ISG15, RPS27, RPL34, RPS8, RPLP2, RPL31, RPL17-C18orf32, RPL5, RPS17,
ANTXR2, BTBD9, RPL11, SLC7A11, GDF15, PTPRK, N4BP2L2, MBD5, RPL13A, RPL19, ZCCHC7, AKAP9, RPL27, UQCRB, ZBTB20, RPS29, RPL18, RPS27A, CASK, RPS13, PNISR, NFIA, RPL37, S100A14, ASCC3,
METTL15, SCFD1, XPC, MON2, SEC22A, RPL35, RBCK1, TNS4, RPS14, MKNK2, ANK3, RPS10, TAS2R14, TMEM165, PMM2, ATP1B1, FOXP2, NEBL, RPL30, RPS25, DDB2, RPS24, UBA52, AP3B1, ATXN1,
NALF1, RNF43, RPS26, RPL36AL, TMTC2, PNN, FRMD5, RPL21, RBM25, RPS20, DYM, COX5A, SLC30A7, RPS16, UBR3, LYSMD3, CADPS2, PDSS2, SLC10A7, RALGAPA1, SLC25A5, COX4I1, SRSF11, EIF5B, HM13

Gene set: Mifepristone_LS 180
Mifepristone perturbation in LS 180 cell line (Tahoe Therapeutics)
